# TAK-733_HepG2/C3A

Organism: Homo sapiens
Source: Harmonizome dataset Tahoe Therapeutics Tahoe 100M Perturbation Atlas
Set type: drug perturbation
Association: gene-drug perturbation associations by differential expression of gene following drug perturbation
Measurement: gene expression by RNA-seq

TAK-733 perturbation in HepG2/C3A cell line (Tahoe Therapeutics)

Increased expression (100):
IGF2, C3, APOB, FN1, SERPINA1, SPTBN1, DSPP, LRMDA, IGFBP1, EEF2, SERPINE1, ERRFI1, PLCB1, MYH9, SAMD4A, SVIL, HSP90AB1, PABPC1, HIVEP2, MAP4K4, SOS1, VEGFA, TF, FAT1, CFB,
MACF1, AFDN, RUNX1, A2M, NEDD4L, PTP4A1, RALGAPA2, LMCD1, GPAM, FAM107B, TRIO, SOD2, HSPD1, NFE2L2, LOC112694756, PAWR, ENO1, BHLHE40, UBR4, NEDD9, RPL3, ITGAV, FNDC3B, SMAD3, CAPZB,
IGF1R, FLNB, PEG3, LCOR, SFTPA2, CEMIP2, ELL2, SORL1, EPAS1, EEF1A1, DST, PLEC, GAREM1, GRB10, DSTN, HNRNPA1, ENAH, MAN1A1, TGFBR2, PDLIM5, MYO5B, LRRTM4, SF3B1, TNIP1, CANX,
LPP, ITPR2, SRRM2, PTTG1IP, KLF6, KRT8, APLP2, SEPTIN9, EIF4B, ESF1, SLC7A5, ICAM1, PRRC2C, PLOD2, CORO1C, CD109, JAK1, DIAPH1, TNFAIP3, NKD1, IGF2BP2, MED13L, HUWE1, FARP1, ABTB3

Decreased expression (100):
- AKAP12 (A-kinase anchoring protein 12)
- APOA2 (apolipoprotein A2)
- MT2A (metallothionein 2A)
- TPT1 (tumor protein, translationally-controlled 1)
- TMSB10 (thymosin beta 10)
- HMGA1 (high mobility group AT-hook 1)
- EHBP1 (EH domain binding protein 1)
- RPS24 (ribosomal protein S24)
- GMDS (GDP-mannose 4,6-dehydratase)
- TM4SF1 (transmembrane 4 L six family member 1)
- GK (glycerol kinase)
- SLC38A2 (solute carrier family 38 member 2)
- RPL35A (ribosomal protein L35a)
- ASPH (aspartate beta-hydroxylase)
- MAML2 (mastermind like transcriptional coactivator 2)
- SERPINA3 (serpin family A member 3)
- ISG15 (ISG15 ubiquitin like modifier)
- RPS6 (ribosomal protein S6)
- RPLP1 (ribosomal protein lateral stalk subunit P1)
- HSPA5 (heat shock protein family A (Hsp70) member 5)
- RPLP2 (ribosomal protein lateral stalk subunit P2)
- TIMP1 (TIMP metallopeptidase inhibitor 1)
- MCL1 (MCL1 apoptosis regulator, BCL2 family member)
- MAGI2 (membrane associated guanylate kinase, WW and PDZ domain containing 2)
- RERE (arginine-glutamic acid dipeptide repeats)
- PITPNC1 (phosphatidylinositol transfer protein cytoplasmic 1)
- GCC2 (GRIP and coiled-coil domain containing 2)
- RIGI (RNA sensor RIG-I)
- RPL34 (ribosomal protein L34)
- DCBLD2 (discoidin, CUB and LCCL domain containing 2)
- RPL31 (ribosomal protein L31)
- AHSG (alpha 2-HS glycoprotein)
- EGR1 (early growth response 1)
- PLIN2 (perilipin 2)
- PTMA (prothymosin alpha)
- SLC38A1 (solute carrier family 38 member 1)
- INTS6 (integrator complex subunit 6)
- RPL37A (ribosomal protein L37a)
- RPS19 (ribosomal protein S19)
- IFITM1 (interferon induced transmembrane protein 1)
- IER3 (immediate early response 3)
- RPS25 (ribosomal protein S25)
- CAMK2N1 (calcium/calmodulin dependent protein kinase II inhibitor 1)
- RPL28 (ribosomal protein L28)
- LRRC23 (leucine rich repeat containing 23)
- WSB1 (WD repeat and SOCS box containing 1)
- S100A6 (S100 calcium binding protein A6)
- IRF2BP2 (interferon regulatory factor 2 binding protein 2)
- RPL9 (ribosomal protein L9)
- GNAS (GNAS complex locus)
- MYL12A (myosin light chain 12A)
- HM13 (histocompatibility minor 13)
- NHSL1 (NHS like 1)
- NDRG1 (N-myc downstream regulated 1)
- MX2 (MX dynamin like GTPase 2)
- NPR2 (natriuretic peptide receptor 2)
- PDE4D (phosphodiesterase 4D)
- RPS8 (ribosomal protein S8)
- RPS29 (ribosomal protein S29)
- GLRX (glutaredoxin)
- FRMD5 (FERM domain containing 5)
- RPS16 (ribosomal protein S16)
- ATP10A (ATPase phospholipid transporting 10A (putative))
- IFI6 (interferon alpha inducible protein 6)
- RPS23 (ribosomal protein S23)
- RPS27A (ribosomal protein S27a)
- TIMP2 (TIMP metallopeptidase inhibitor 2)
- TPM4 (tropomyosin 4)
- VIM (vimentin)
- CP (ceruloplasmin)
- ATP1B1 (ATPase Na+/K+ transporting subunit beta 1)
- HLA-A (major histocompatibility complex, class I, A)
- SCD (stearoyl-CoA desaturase)
- IGFBP3 (insulin like growth factor binding protein 3)
- RPS13 (ribosomal protein S13)
- STAT1 (signal transducer and activator of transcription 1)
- S100A9 (S100 calcium binding protein A9)
- NPAS2 (neuronal PAS domain protein 2)
- EIF2AK2 (eukaryotic translation initiation factor 2 alpha kinase 2)
- ZMYND8 (zinc finger MYND-type containing 8)
- ERO1A (endoplasmic reticulum oxidoreductase 1 alpha)
- S100P (S100 calcium binding protein P)
- RPS14 (ribosomal protein S14)
- DEK (DEK proto-oncogene)
- UGP2 (UDP-glucose pyrophosphorylase 2)
- FERMT1 (FERM domain containing kindlin 1)
- P4HA1 (prolyl 4-hydroxylase subunit alpha 1)
- PARD3 (par-3 family cell polarity regulator)
- HMGA2 (high mobility group AT-hook 2)
- ZHX2 (zinc fingers and homeoboxes 2)
- CD55 (CD55 molecule (Cromer blood group))
- SCN9A (sodium voltage-gated channel alpha subunit 9)
- IFITM3 (interferon induced transmembrane protein 3)
- NUDT4 (nudix hydrolase 4)
- NABP1 (nucleic acid binding protein 1)
- ZFP36L1 (ZFP36 like 1 zinc finger CCCH-type)
- APOC1 (apolipoprotein C1)
- RPL7A (ribosomal protein L7a)
- SLC16A3 (solute carrier family 16 member 3)
- CHCHD2 (coiled-coil-helix-coiled-coil-helix domain containing 2)
